GSE116299 4 V 5 FOLIC ACID MOUSE
Mus musculus, Enrichr library RummaGEO DrugPerturbations 2025

Study: GSE116299
Set type: genes differentially expressed after treatment with a drug or compound
Resource: https://rummageo.com/

Up-regulated or higher (28):
Gorasp2, Aldh6a1, Doc2b, Enpp3, Pigr, Btg2, Tram1, Dixdc1, Slc46a3, Tmed5, Prdm15, Papss2, Arfgap3, Spink5, Spink1, Bmpr1b, Mat2a, Ccng1, Gpr155, Lrrc28, Ttc39a, Adk, Pycr1, Ube2q1, Acadsb,
Susd2, Dnajc10, Kdm1b

Down-regulated or lower (22):
- Vav3 (vav guanine nucleotide exchange factor 3)
- Oprd1 (opioid receptor, delta 1)
- Fabp5 (fatty acid binding protein 5, epidermal)
- Sphk1 (sphingosine kinase 1)
- Rab32 (RAB32, member RAS oncogene family)
- Chn1 (chimerin 1)
- Cnn3 (calponin 3, acidic)
- Slc23a3 (solute carrier family 23 (nucleobase transporters), member 3)
- Tnfaip8l3 (tumor necrosis factor, alpha-induced protein 8-like 3)
- Plekha2 (pleckstrin homology domain containing A2)
- Cnot8 (CCR4-NOT transcription complex, subunit 8)
- Memo1 (mediator of cell motility 1)
- Rhpn1 (rhophilin, Rho GTPase binding protein 1)
- Mapk10 (mitogen-activated protein kinase 10)
- Apoe (apolipoprotein E)
- Adra1d (adrenergic receptor, alpha 1d)
- Radil (Ras association and DIL domains)
- Prkd3 (protein kinase D3)
- Syt9 (synaptotagmin IX)
- Gas6 (growth arrest specific 6)
- Gmpr (guanosine monophosphate reductase)
- Anxa2 (annexin A2)
